VDR KO MOUSE GSE2421 CREEDSID GENE 1153 DOWN
Mus musculus (genes given as human orthologs), ChEA3 benchmark signatures

Content: genes that go down after a single transcription factor is knocked out, knocked down or overexpressed (GEO study)

Genes (286):
LITAF, LDHA, ACOD1, ACTR2, RPS2, PMP22, SULF2, CTNNB1, VDAC2, PLA2G7, CD300LF, CYBA, PSMB6, GNS, ESD, TMBIM6, SLC29A1, PPIB, ITGAX, PLK2, ATP5MC1, MYL6, EEF1A1, DPP7, ESYT1,
LGALS3, EEF2, CTSZ, COX4I1, CD274, ANTKMT, CD52, HGSNAT, ATP5F1C, RPS3, CRIP1, DDOST, NUCB1, MT1A, CEBPB, HEXA, PABPC1, CYFIP1, RILPL2, SPCS2, PLXNB2, GDF15, CD68, IRF8, IFITM3,
PEBP1, PSMB5, HMOX1, FAU, LAT2, PPT1, ACTB, GPX4, CD84, ATP5MC3, GABARAPL1, RPL8, LAMP1, RPL41, CHCHD10, UQCR10, EVL, GM2A, VPS26A, EMP3, SYNGR1, RAB7A, CTSA, IDH1, CENPA,
ANXA5, RPL10, RPL12, BRI3, HOPX, LRP1, RAC2, PDIA3, COX6A1, RPL6, PSMD2, ATP6V1F, RACK1, APLP2, SDC3, COX5B, SEC61G, GABARAP, H3-3B, HSPA5, ARHGDIA, SEMA4D, SDHB, NDUFA1, ITGB2,
CFP, RGS1, C1QC, COMT, ATP6AP1, TALDO1, NPC2, MFGE8, CD82, DNMT3A, VCP, RPLP1, GPR137B, P2RX4, CRELD2, C3, MPC1, NDUFA11, HSPH1, ALDH2, POLR2L, RNH1, GAPDH, ANPEP, TMSB10,
AKR1A1, SLC25A5, HNRNPF, PPA1, UQCR11, SLC3A2, ALAS1, ATP5F1A, CFL1, NAGLU, ACO2, JDP2, ACTN4, GADD45A, MINDY1, TMEM106A, ATP6V0D1, COX8A, SLAMF9, ILK, ZBED5, TPP1, PIGQ, GBA1, ATP1B3,
CCT6A, FAM162A, CAPZB, TCIRG1, CSTB, C1QB, GDE1, GNG12, IGF2R, SPP1, CYTIP, RPLP0, SCARB2, TGM2, RPS18, ATP6V1G1, NDUFS7, LAMP2, VPS28, CTSD, BSG, CAPG, MIF, NDUFS3, MROH1,
ATP6V0E1, RPL4, CALR, PLD3, GALT, RENBP, CHCHD2, RPLP2, NME2, TREM2, CERK, ATP5PF, COPE, STT3B, SMDT1, PLIN2, PKM, NEAT1, C1QBP, RPN1, ST3GAL5, SLC38A1, PRKAR1A, SLC11A1, ACTG1,
PGAM1, ARPC1B, GAS6, GRN, PCNA, ALDOA, RRAGC, SMPDL3A, HPCAL1, LGMN, COX5A, CKB, ETFB, SELENOF, PTMA, LY86, COX6B1, PSAP, ELP1, CTSB, CTSH, FAM20C, SAMHD1, PPDPF, PI4KA,
PGK1, NPC1, RCBTB2, BAX, MSRB1, DHRS3, WDR1, UCP2, COX17, PSMD8, MICOS10, AP2S1, SNX10, PPIA, NIBAN2, RAMP1, GUSB, TIMM23, IL5, ATP5F1B, PSMB3, P4HB, TAGLN2, SLAMF8, TOM1,
RPS5, PEDS1, FEN1, ANXA4, NDUFA13, LGALS1, ATP6V1C1, PFN1, SBDS, TENT5C, NR2F6, NDUFC1, MDH2, CD9, CCRL2, PSMC3, RANBP1, PDGFA, CD14, PPP1CA, H2BC13, SPG21, HINT1, COX6C, GPNMB,
TPI1, ATP5F1D, B2M, RPL27A, MCFD2, ATP5F1E, CCL4, TBXAS1, GBP2, ATP6V1H, NDUFA8
